# BRD-K95785537_-666_HEPG2_6.0_h_10.0_um

Organism: Homo sapiens
Source: Harmonizome dataset LINCS L1000 CMAP Signatures of Differentially Expressed Genes for Small Molecules
Set type: small molecule perturbation
Association: gene-small molecule associations by differential expression of gene following small molecule perturbation
Measurement: gene expression by L1000 assay

Increased expression (38):
1060P11.3, ADH1B, ALDH1A3, APOD, ASPH, BMERB1, BTG1, CPD, CREB3L2, CRISP3, DUSP6, EFEMP1, EGR1, FABP4, FGG, FSD1, GPM6B, GPX3, H4C3, HOXA5, HSP90B1, ICAM1, KCNN4, KRT18, LPL,
MAFF, MT1X, NR4A2, NRIP1, OPN3, SFRP1, SLC26A2, SPATS2L, ST3GAL5, TF, TFPI2, TIMP3, TMEM45A

Decreased expression (33):
TRIM22 FTH1 CCL5 KCTD12 NRG1 RBP1 ACAA2 SPRR1A PDE10A MN1 GAB2 HMOX1 RALGDS ZSCAN18 ADM DPYSL3 OXTR SEMA3C PSMD2 ADRB2 PDGFC ADD3 SCG5 VCAM1 EMX2
AMIGO2 HTRA1 GATA3 NREP ERBB4 ITM2A IL32 FZD7
